Organism: Homo sapiens
Source: Enrichr library LINCS L1000 Chem Pert
Set type: genes differentially expressed after treatment with a drug or compound
Resource: https://clue.io/

Up-regulated or higher (94):
- MGAT4B (alpha-1,3-mannosyl-glycoprotein 4-beta-N-acetylglucosaminyltransferase B)
- GPX4 (glutathione peroxidase 4)
- NOP53 (NOP53 ribosome biogenesis factor)
- CCNB1IP1 (cyclin B1 interacting protein 1)
- UPP1 (uridine phosphorylase 1)
- NSUN5 (NOP2/Sun RNA methyltransferase 5)
- EPAS1 (endothelial PAS domain protein 1)
- CAMLG (calcium modulating ligand)
- MCUR1 (mitochondrial calcium uniporter regulator 1)
- COX7A1 (cytochrome c oxidase subunit 7A1)
- UBXN1 (UBX domain protein 1)
- CD44 (CD44 molecule (IN blood group))
- ANGPTL2 (angiopoietin like 2)
- CTSK (cathepsin K)
- ZNF277 (zinc finger protein 277)
- ATF4 (activating transcription factor 4)
- CEBPB (CCAAT enhancer binding protein beta)
- CYBRD1 (cytochrome b reductase 1)
- NSUN5P2 (NSUN5 pseudogene 2)
- LGALS3 (galectin 3)
- HSD17B2 (hydroxysteroid 17-beta dehydrogenase 2)
- ANXA1 (annexin A1)
- VPS51 (VPS51 subunit of GARP complex)
- GRN (granulin precursor)
- LETMD1 (LETM1 domain containing 1)
- MAFF (MAF bZIP transcription factor F)
- EIF3G (eukaryotic translation initiation factor 3 subunit G)
- WDR13 (WD repeat domain 13)
- AMDHD2 (amidohydrolase domain containing 2)
- PPOX (protoporphyrinogen oxidase)
- NPC1 (NPC intracellular cholesterol transporter 1)
- GSAP (gamma-secretase activating protein)
- SCCPDH (saccharopine dehydrogenase (putative))
- HBP1 (HMG-box transcription factor 1)
- SQSTM1 (sequestosome 1)
- EIF3D (eukaryotic translation initiation factor 3 subunit D)
- OSBPL1A (oxysterol binding protein like 1A)
- HMGA1 (high mobility group AT-hook 1)
- DEPP1 (DEPP autophagy regulator 1)
- SLC25A6 (solute carrier family 25 member 6)
- CTSF (cathepsin F)
- KCNN4 (potassium calcium-activated channel subfamily N member 4)
- HAUS4 (HAUS augmin like complex subunit 4)
- HDAC5 (histone deacetylase 5)
- SLC35E2B (solute carrier family 35 member E2B)
- IRS2 (insulin receptor substrate 2)
- CDK5RAP3 (CDK5 regulatory subunit associated protein 3)
- SYNE3 (spectrin repeat containing nuclear envelope family member 3)
- VAT1 (vesicle amine transport 1)
- EIF5 (eukaryotic translation initiation factor 5)
- GAB2 (GRB2 associated binding protein 2)
- AKAP1 (A-kinase anchoring protein 1)
- S100P (S100 calcium binding protein P)
- MME (membrane metalloendopeptidase)
- SWAP70 (switching B cell complex subunit SWAP70)
- GADD45B (growth arrest and DNA damage inducible beta)
- H2AC25 (H2A clustered histone 25)
- DDIT3 (DNA damage inducible transcript 3)
- SPSB3 (splA/ryanodine receptor domain and SOCS box containing 3)
- CHI3L1 (chitinase 3 like 1)
- RPS6KA2 (ribosomal protein S6 kinase A2)
- ZNF292 (zinc finger protein 292)
- PLAAT3 (phospholipase A and acyltransferase 3)
- AHNAK2 (AHNAK nucleoprotein 2)
- HSD17B11 (hydroxysteroid 17-beta dehydrogenase 11)
- GNPDA1 (glucosamine-6-phosphate deaminase 1)
- GPNMB (glycoprotein nmb)
- PGLS (6-phosphogluconolactonase)
- EZH1 (enhancer of zeste 1 polycomb repressive complex 2 subunit)
- GALC (galactosylceramidase)
- FABP4 (fatty acid binding protein 4)
- SOX4 (SRY-box transcription factor 4)
- CTSA (cathepsin A)
- CD55 (CD55 molecule (Cromer blood group))
- ITGB4 (integrin subunit beta 4)
- GATAD1 (GATA zinc finger domain containing 1)
- LTA4H (leukotriene A4 hydrolase)
- RSRP1 (arginine and serine rich protein 1)
- IER5 (immediate early response 5)
- EGFR (epidermal growth factor receptor)
- N4BP2L1 (NEDD4 binding protein 2 like 1)
- SNHG32 (small nucleolar RNA host gene 32)
- DUSP6 (dual specificity phosphatase 6)
- HEBP2 (heme binding protein 2)
- PIK3IP1 (phosphoinositide-3-kinase interacting protein 1)
- CDK19 (cyclin dependent kinase 19)
- ITPR3 (inositol 1,4,5-trisphosphate receptor type 3)
- ARG1 (arginase 1)
- NSUN5P1 (NSUN5 pseudogene 1)
- H1-0 (H1.0 linker histone)
- TPP1 (tripeptidyl peptidase 1)
- YBX3 (Y-box binding protein 3)
- GABRP (gamma-aminobutyric acid type A receptor subunit pi)
- TRIP6 (thyroid hormone receptor interactor 6)

Down-regulated or lower (136):
- ABAT (4-aminobutyrate aminotransferase)
- ACKR3 (atypical chemokine receptor 3)
- ACLY (ATP citrate lyase)
- ADGRG1 (adhesion G protein-coupled receptor G1)
- ADI1 (acireductone dioxygenase 1)
- AK4 (adenylate kinase 4)
- ALDH18A1 (aldehyde dehydrogenase 18 family member A1)
- AMMECR1 (AMMECR nuclear protein 1)
- AOC1 (amine oxidase copper containing 1)
- AQP3 (aquaporin 3 (Gill blood group))
- ARF4 (ARF GTPase 4)
- ARG2 (arginase 2)
- BNIP3 (BCL2 interacting protein 3)
- C3 (complement C3)
- CA12 (carbonic anhydrase 12)
- CADM1 (cell adhesion molecule 1)
- CAPN6 (calpain 6)
- CCL2 (C-C motif chemokine ligand 2)
- CCL20 (C-C motif chemokine ligand 20)
- CD24 (CD24 molecule)
- CD320 (CD320 molecule)
- CDH2 (cadherin 2)
- CDH6 (cadherin 6)
- CFI (complement factor I)
- CLIC4 (CLIC family member 4)
- COL4A5 (collagen type IV alpha 5 chain)
- CTSC (cathepsin C)
- CXCL8 (C-X-C motif chemokine ligand 8)
- CYTL1 (cytokine like 1)
- DBI (diazepam binding inhibitor, acyl-CoA binding protein)
- DDC (dopa decarboxylase)
- DDIT4 (DNA damage inducible transcript 4)
- DHCR24 (24-dehydrocholesterol reductase)
- DLC1 (DLC1 Rho GTPase activating protein)
- DLK1 (delta like non-canonical Notch ligand 1)
- DNAJA1 (DnaJ heat shock protein family (Hsp40) member A1)
- EGF (epidermal growth factor)
- EMP2 (epithelial membrane protein 2)
- ESR1 (estrogen receptor 1)
- FABP1 (fatty acid binding protein 1)
- FAM162A (family with sequence similarity 162 member A)
- FGFR3 (fibroblast growth factor receptor 3)
- FKBP11 (FKBP prolyl isomerase 11)
- FKBP14 (FKBP prolyl isomerase 14)
- FOLR1 (folate receptor alpha)
- G3BP2 (G3BP stress granule assembly factor 2)
- GLIPR1 (GLI pathogenesis related 1)
- GSTM3 (glutathione S-transferase mu 3)
- HILPDA (hypoxia inducible lipid droplet associated)
- HMGCS1 (3-hydroxy-3-methylglutaryl-CoA synthase 1)
- HSP90B1 (heat shock protein 90 beta family member 1)
- HSPA13 (heat shock protein family A (Hsp70) member 13)
- HSPA5 (heat shock protein family A (Hsp70) member 5)
- HSPB8 (heat shock protein family B (small) member 8)
- IFIT1 (interferon induced protein with tetratricopeptide repeats 1)
- IGFBP2 (insulin like growth factor binding protein 2)
- IGFBP3 (insulin like growth factor binding protein 3)
- IGFBP5 (insulin like growth factor binding protein 5)
- IGKC (immunoglobulin kappa constant)
- IGSF3 (immunoglobulin superfamily member 3)
- IL6ST (interleukin 6 cytokine family signal transducer)
- INSIG1 (insulin induced gene 1)
- ITM2C (integral membrane protein 2C)
- KCNJ16 (potassium inwardly rectifying channel subfamily J member 16)
- KDELR2 (KDEL endoplasmic reticulum protein retention receptor 2)
- KRT13 (keratin 13)
- KRT4 (keratin 4)
- LAMB1 (laminin subunit beta 1)
- LAPTM4B (lysosomal protein transmembrane 4 beta)
- LGALS3BP (galectin 3 binding protein)
- LRRC59 (leucine rich repeat containing 59)
- MANF (mesencephalic astrocyte derived neurotrophic factor)
- MATN2 (matrilin 2)
- MLEC (malectin)
- MLLT11 (MLLT11 transcription factor 7 cofactor)
- MSMO1 (methylsterol monooxygenase 1)
- MYCBP (MYC binding protein)
- NAT1 (N-acetyltransferase 1)
- NCAM1 (neural cell adhesion molecule 1)
- NOLC1 (nucleolar and coiled-body phosphoprotein 1)
- NPR3 (natriuretic peptide receptor 3)
- NPTX2 (neuronal pentraxin 2)
- NRCAM (neuronal cell adhesion molecule)
- ODC1 (ornithine decarboxylase 1)
- P3H2 (prolyl 3-hydroxylase 2)
- P4HA1 (prolyl 4-hydroxylase subunit alpha 1)
- P4HA2 (prolyl 4-hydroxylase subunit alpha 2)
- PCP4 (Purkinje cell protein 4)
- PDIA3 (protein disulfide isomerase family A member 3)
- PDIA4 (protein disulfide isomerase family A member 4)
- PDZK1 (PDZ domain containing 1)
- PFN2 (profilin 2)
- PGAM1 (phosphoglycerate mutase 1)
- PGK1 (phosphoglycerate kinase 1)
- PITX1 (paired like homeodomain 1)
- PLA2G2A (phospholipase A2 group IIA)
- PLOD2 (procollagen-lysine,2-oxoglutarate 5-dioxygenase 2)
- PTGDS (prostaglandin D2 synthase)
- PTGER4 (prostaglandin E receptor 4)
- PYCR1 (pyrroline-5-carboxylate reductase 1)
- QPRT (quinolinate phosphoribosyltransferase)
- RDH11 (retinol dehydrogenase 11)
- RHOB (ras homolog family member B)
- SCARB1 (scavenger receptor class B member 1)
- SCD (stearoyl-CoA desaturase)
- SCNN1A (sodium channel epithelial 1 subunit alpha)
- SDC2 (syndecan 2)
- SEC23A (SEC23 homolog A, COPII component)
- SEC24D (SEC24 homolog D, COPII component)
- SEL1L3 (SEL1L family member 3)
- SLC16A3 (solute carrier family 16 member 3)
- SLC39A14 (solute carrier family 39 member 14)
- SLC7A6 (solute carrier family 7 member 6)
- SOSTDC1 (sclerostin domain containing 1)
- SQLE (squalene epoxidase)
- SRGN (serglycin)
- SSR1 (signal sequence receptor subunit 1)
- STC1 (stanniocalcin 1)
- TARP (TCR gamma alternate reading frame protein)
- TENT5A (terminal nucleotidyltransferase 5A)
- TFF3 (trefoil factor 3)
- TFRC (transferrin receptor)
- TIMM17A (translocase of inner mitochondrial membrane 17A)
- TMED9 (transmembrane p24 trafficking protein 9)
- TMEM176B (transmembrane protein 176B)
- TMEM47 (transmembrane protein 47)
- TNC (tenascin C)
- TNFAIP3 (TNF alpha induced protein 3)
- TSLIG3A (tRNA splicing ligase complex subunit 3A)
- TSPAN13 (tetraspanin 13)
- UCHL1 (ubiquitin C-terminal hydrolase L1)
- UGDH (UDP-glucose 6-dehydrogenase)
- UGT2B17 (UDP glucuronosyltransferase family 2 member B17)
- VCAN (versican)
- WT1 (WT1 transcription factor)
- XBP1 (X-box binding protein 1)

Set: LJP005 HA1E 24H-NVP-BEZ235-1.11
